# ANXA9

Organism: Homo sapiens
Source: CM4AI KOLF21J CRISPRi Gene Perturbation Atlas, Harmonizome

Up-regulated genes (249):
MTMR9, MGP, ST8SIA3, SCNN1G, UPK3A, PTPN1, MAZ, SUN3, ITGAD, DNAAF1, C1orf146, PABPC1L2B, GALP, CTXN2, CORO2B, SLC6A4, CD22, SCUBE3, IL37, PLEKHM1, MYO1A, TAT, NRGN, RBM44, TEX35,
SLC16A14, FNDC8, PIAS4, TLE6, LBHD2, TMIGD2, GPBAR1, RTBDN, GPR75, CPHXL2, SMIM38, GPD1L, PCDHAC1, F5, KIF18A, KCNN4, TUBB1, ZNF341, CCR8, ZNF831, CCDC154, LMNTD1, PTCH2, UMOD, OTOF,
KCNK7, OR2A25, DPPA5, C15orf62, ABCA4, GOLGA8R, ALDH1A2, NBEAL2, MPIG6B, MRLN, NXPH4, PRSS55, MC5R, SSBP2, SLA2, BTD, ART1, SYCP1, MAEL, GPR27, NEU4, RASSF6, PRR20G, PDE6C, KIF22,
MAP3K7CL, ZBTB16, RPP30, AZGP1, GGN, SPEGNB, PNPLA8, ZNF480, TRIM60, DNAH7, HMGCLL1, PADI1, CCR9, SAXO5, C13orf46, CATSPERZ, SULT1B1, ANGPTL6, C1GALT1, NIBAN3, ECM1, ANKRD22, AKIRIN1, TP53BP1, BDKRB2,
PRKAR1A, TRADD, DNAAF19, SLC6A17, NOTUM, MEIKIN, CAMKV, LAMP5, NFE2, ASB10, CLDN16, USP45, LY6K, DIAPH2, SPOCK2, ODAPH, ZNF467, BRDT, IFNE, OLFM4, ASCL5, B3GNT3, GPRASP3, OSR1, CEP162,
TMIGD3, OSTN, LOC114841035, ATF6, SMIM36, P2RY6, HSD11B1, SEC14L3, SLFN14, SFXN5, SSTR2, HEATR9, CX3CR1, PHOSPHO1, TMEM71, SPINK13, TAGLN2, CER1, GLYATL3, DRD1, DEFB109B, CIMAP1B, NOC2L, C9, BHLHE40,
EPB42, MT1M, PRR4, PTGER2, DIRAS3, VIT, SPSB2, CASQ1, ABCG1, PSMD12, PDE5A, BCO1, VXN, PNLIPRP1, TMEM225B, CCDC187, MIA3, NR1I3, MYF5, C10orf90, ACP7, OPRL1, FUT1, APOBEC4, PCP4,
STKLD1, HPX, TCHP, CDK4, PLPPR3, DNAAF2, MBOAT4, AGR2, SOST, APOA2, PARG, GYPE, LOC124903372, GPR85, TAS2R31, CEP120, HLA-DOB, PAMR1, SSPN, ITGAX, SLC39A4, SLC35E1, PMP22, KCNC3, ZNG1F,
CIBAR2, KLK4, DTX1, S100B, NR2F1, MCCC1, CXCL16, ANKRD61, IL4I1, NR1H4, NUGGC, NRN1, ARMCX5-GPRASP2, ESX1, ZNF471, GLRA3, MYF6, RNASE9, WNT16, CCNA1, IRX1, CFAP99, TMEM135, KRT17, PDE8A,
SMIM22, KEAP1, SEZ6L, SPINT3, GCOM1, HYAL2, CD300A, POTEJ, ST18, CD86, PDCD7, UPK2, NPIPA8, MUC20, EIF4H, OR13C3, GATA1, PATL2, GAS2L3, NSMCE3, MAPK11, PCDHA7, NPIPA3, MORC1
